Organism: Homo sapiens
Source: Harmonizome dataset LINCS L1000 CMAP Signatures of Differentially Expressed Genes for Small Molecules
Set type: small molecule perturbation
Association: gene-small molecule associations by differential expression of gene following small molecule perturbation
Measurement: gene expression by L1000 assay

Increased expression (63):
MAPKAPK2, CHI3L1, GAS2L1, CD55, CTSL, TXNL4B, FCMR, EFEMP1, TRIB2, NELL2, A2M, SH2B3, IGKV4-1, PCSK1, LHFPL6, TIMP1, KIF14, MAFF, ANPEP, SLC7A11, CRIM1, CCN1, RARRES1, OBSL1, CHST1,
FJX1, GADD45B, BAG2, ABCC4, PACSIN3, RAB31, SLC39A8, TCIM, DLK1, AURKA, STEAP3, AXL, SERPINE2, SPON1, CYP4B1, GMPR, CLEC11A, MT1E, ITGA4, IGFBP7, 1060P11.3, THBS1, TBC1D8, PTPRC, COL13A1,
MOXD1, MCUR1, KIF20A, LAPTM4B, TMEM158, DLC1, NTS, LMO4, RABEP2, MEG3, FOSL1, SLCO1B3, MSLN

Decreased expression (79):
TM9SF2 PRKCI TOPBP1 HSPA1A SOX4 IGF1R EIF1AX MSH6 PCLAF CYBA FBP1 TNFSF10 RRM2 UBE2C TSPAN31 PXMP2 HSPA6 LYPLA1 GPRC5A AKR1C3 B4GALT5 DUSP6 CPNE3 HPGD SERINC3
RGS2 DTL AUTS2 GSPT2 KRT14 SPINK1 DNAJB1 NUSAP1 ZWINT CCNG2 GATM DDC UBE2A FABP4 COL1A1 PCP4 H1-0 AKR1B10 UGT2B28 CREB1 TUG1 RNF13 ADGRE5 CDK1 MCM6
IFITM1 GLS NFKBIA CFLAR CPD SMAD1 TXNIP ANK3 UGP2 GINS1 MTHFD2 YWHAE TOMM70 NEAT1 KRT6B PRKCD CDH1 RFC2 OSBPL1A KCTD12 TOP2A ATP1B1 NSG1 KRT19 RNMT
CALB1 CD24 SPINT2 GPX3

Set: BRD-K33379087_tivantinib_HT29_24_h_1.11_um
